# GSE189305 1 V 0 DEXAMETHASONE MOUSE

Organism: Mus musculus
Source: Enrichr library RummaGEO DrugPerturbations 2025
Set type: genes differentially expressed after treatment with a drug or compound
Resource: https://rummageo.com/

Up-regulated or higher (40):
- APOBEC3H
- Arhgef37 (Rho guanine nucleotide exchange factor 37)
- Arl4c (ADP-ribosylation factor-like 4C)
- Asb11 (ankyrin repeat and SOCS box-containing 11)
- Auts2 (autism susceptibility candidate 2)
- Bmal1 (basic helix-loop-helix ARNT like 1)
- Ccdc154 (coiled-coil domain containing 154)
- Dgkk (diacylglycerol kinase kappa)
- Diablo (diablo, IAP-binding mitochondrial protein)
- Ermp1 (endoplasmic reticulum metallopeptidase 1)
- Fkbp5 (FK506 binding protein 5)
- Foxred2 (FAD-dependent oxidoreductase domain containing 2)
- Galm (galactose mutarotase)
- Gnrhr (gonadotropin releasing hormone receptor)
- Heg1 (heart development protein with EGF-like domains 1)
- Il17ra (interleukin 17 receptor A)
- Kcnk7 (potassium channel, subfamily K, member 7)
- Lancl3 (LanC lantibiotic synthetase component C-like 3 (bacterial))
- Lrrc43 (leucine rich repeat containing 43)
- Mertk (MER proto-oncogene tyrosine kinase)
- Mthfd2 (methylenetetrahydrofolate dehydrogenase (NAD+ dependent), methenyltetrahydrofolate cyclohydrolase)
- Muc2 (mucin 2)
- Nr1h4 (nuclear receptor subfamily 1, group H, member 4)
- Per1 (period circadian clock 1)
- Phf8 (PHD finger protein 8)
- Plpp1 (phospholipid phosphatase 1)
- Tns1 (tensin 1)
- S100a4 (S100 calcium binding protein A4)
- S100a6 (S100 calcium binding protein A6 (calcyclin))
- Sec11c (SEC11 homolog C, signal peptidase complex subunit)
- Sh3tc2 (SH3 domain and tetratricopeptide repeats 2)
- Slc25a30 (solute carrier family 25, member 30)
- Slc45a3 (solute carrier family 45, member 3)
- Spry4 (sprouty RTK signaling antagonist 4)
- Sult1a1 (sulfotransferase family 1A, phenol-preferring, member 1)
- Tgfbr3 (transforming growth factor, beta receptor III)
- Tsc22d3 (TSC22 domain family, member 3)
- Uggt1 (UDP-glucose glycoprotein glucosyltransferase 1)
- Ywhah (tyrosine 3-monooxygenase/tryptophan 5-monooxygenase activation protein, eta polypeptide)
- Zhx3 (zinc fingers and homeoboxes 3)

Down-regulated or lower (24):
- Adamts2 (ADAM metallopeptidase with thrombospondin type 1 motif 2)
- Ccnd2 (cyclin D2)
- Col11a1 (collagen, type XI, alpha 1)
- Cygb (cytoglobin)
- Dbp (D site albumin promoter binding protein)
- Farp1 (FERM, ARH/RhoGEF and pleckstrin domain protein 1)
- Fbn1 (fibrillin 1)
- Fut2 (fucosyltransferase 2)
- Hoxc10 (homeobox C10)
- Islr (immunoglobulin superfamily containing leucine-rich repeat)
- Kif26b (kinesin family member 26B)
- Mag (myelin-associated glycoprotein)
- Pard6b (par-6 family cell polarity regulator beta)
- Pbx3 (pre B cell leukemia homeobox 3)
- Pea15a (proliferation and apoptosis adaptor protein 15A)
- Per3 (period circadian clock 3)
- Plk2 (polo like kinase 2)
- Sema6a (sema domain, transmembrane domain (TM), and cytoplasmic domain, (semaphorin) 6A)
- Slc6a6 (solute carrier family 6 (neurotransmitter transporter, taurine), member 6)
- Sox12 (SRY (sex determining region Y)-box 12)
- Sox4 (SRY (sex determining region Y)-box 4)
- Sox8 (SRY (sex determining region Y)-box 8)
- Tef (thyrotroph embryonic factor)
- Tpm1 (tropomyosin 1, alpha)

Study: GSE189305
